CPC009 VCAP 6H-BRD-K26304855-10.0
Homo sapiens, Enrichr library LINCS L1000 Chem Pert

Set type: genes differentially expressed after treatment with a drug or compound
Resource: https://clue.io/

Up-regulated or higher (66):
RFC5, AGER, CAPN10, PVR, HBB, NR3C2, IL1R2, KIR3DL1, MAP4K5, C1QB, GTF2E2, DDX28, C6orf62, PNOC, RRN3, CCND3, PRCP, CLIC1, DNASE2, ACKR4, APOE, ARHGAP33, STUM, ZWINT, ZWILCH,
C11orf58, NFIB, TEDC2, EPS8L2, ASPH, NPAS1, HSPG2, CASP1, EN1, EID1, ERG, RASA1, DPT, LARP1, LHCGR, MRPL24, ARHGAP35, CCL18, PTMA, DYNC1LI2, AMZ2, NEU2, NR0B1, NR0B2, DECR2,
GOLGA1, ABCF2, AOX1, NR3C1, EPS8L1, CCDC59, TJP1, C11orf71, CPSF7, C1QA, NR4A3, ITCH, NR2E3, EDEM3, AHCYL2, ITGB4

Down-regulated or lower (57):
- AASS (aminoadipate-semialdehyde synthase)
- AMBN (ameloblastin)
- ANKRD10 (ankyrin repeat domain 10)
- APOBR (apolipoprotein B receptor)
- APPBP2 (amyloid beta precursor protein binding protein 2)
- ASPN (asporin)
- ATP2C1 (ATPase secretory pathway Ca2+ transporting 1)
- ATRX (ATRX chromatin remodeler)
- ATXN7L1 (ataxin 7 like 1)
- BABAM2 (BRISC and BRCA1 A complex member 2)
- BMP7 (bone morphogenetic protein 7)
- C2CD2 (C2 calcium dependent domain containing 2)
- CAMSAP2 (calmodulin regulated spectrin associated protein family member 2)
- CBFB (core-binding factor subunit beta)
- CCHCR1 (coiled-coil alpha-helical rod protein 1)
- CHIC2 (cysteine rich hydrophobic domain 2)
- CLEC4M (C-type lectin domain family 4 member M)
- COPB2 (coat protein complex I subunit beta 2)
- CYLD (CYLD lysine 63 deubiquitinase)
- DAXX (death domain associated protein)
- DIAPH1 (diaphanous related formin 1)
- DMAC2L (distal membrane arm assembly component 2 like)
- EDNRB (endothelin receptor type B)
- EED (embryonic ectoderm development)
- EGFR (epidermal growth factor receptor)
- FAM13A (family with sequence similarity 13 member A)
- FBXO11 (F-box protein 11)
- FBXW12 (F-box and WD repeat domain containing 12)
- FFAR2 (free fatty acid receptor 2)
- GHITM (growth hormone inducible transmembrane protein)
- GPR161 (G protein-coupled receptor 161)
- GPX3 (glutathione peroxidase 3)
- GRB10 (growth factor receptor bound protein 10)
- GRIK2 (glutamate ionotropic receptor kainate type subunit 2)
- GRM4 (glutamate metabotropic receptor 4)
- HEG1 (heart development protein with EGF like domains 1)
- HPRT1 (hypoxanthine phosphoribosyltransferase 1)
- HROB (homologous recombination factor with OB-fold)
- IDS (iduronate 2-sulfatase)
- JADE2 (jade family PHD finger 2)
- JMJD6 (jumonji domain containing 6, arginine demethylase and lysine hydroxylase)
- KLHL21 (kelch like family member 21)
- LSM14A (LSM14A mRNA processing body assembly factor)
- LYRM1 (LYR motif containing 1)
- MTERF3 (mitochondrial transcription termination factor 3)
- OSGIN1 (oxidative stress induced growth inhibitor 1)
- OXCT1 (3-oxoacid CoA-transferase 1)
- RAB11B (RAB11B, member RAS oncogene family)
- RFX5 (regulatory factor X5)
- SMC1A (structural maintenance of chromosomes 1A)
- SMNDC1 (survival motor neuron domain containing 1)
- SORBS3 (sorbin and SH3 domain containing 3)
- TRAPPC6A (trafficking protein particle complex subunit 6A)
- UTP25 (UTP25 small subunit processome component)
- VGLL4 (vestigial like family member 4)
- ZPBP (zona pellucida binding protein)
- ZSCAN12 (zinc finger and SCAN domain containing 12)
